Organism: Homo sapiens
Source: Enrichr library LINCS L1000 Chem Pert
Set type: genes differentially expressed after treatment with a drug or compound
Resource: https://clue.io/

Up-regulated or higher (35):
SLC7A11, MAGT1, ABCC3, SQSTM1, UGDH, TXNRD1, UCHL1, GCLM, RRAS2, B3GALNT1, CD8A, HMOX1, AKR1C3, NQO1, MYBL1, CLGN, JAG1, KCNJ16, PIR, LAPTM4B, UCP2, THBS1, WT1, CCN3, PHLDA2,
SLC26A2, ADD3, TKTL1, SNX11, CLDN10, NTRK2, FTH1, FADS3, TRAM1, MYLK

Down-regulated or lower (40):
- ALDH1A3 (aldehyde dehydrogenase 1 family member A3)
- APOA2 (apolipoprotein A2)
- CAMK2N1 (calcium/calmodulin dependent protein kinase II inhibitor 1)
- CD200 (CD200 molecule)
- CDC42 (cell division cycle 42)
- CDC50B (cell division cycle 50 P4-ATPase accessory subunit B)
- CEACAM5 (CEA cell adhesion molecule 5)
- CEACAM6 (CEA cell adhesion molecule 6)
- CKAP4 (cytoskeleton associated protein 4)
- CNN1 (calponin 1)
- CRYBG1 (crystallin beta-gamma domain containing 1)
- DNTT (DNA nucleotidylexotransferase)
- ELP1 (elongator acetyltransferase complex subunit 1)
- ERG (ETS transcription factor ERG)
- GAS1 (growth arrest specific 1)
- GDF15 (growth differentiation factor 15)
- GNAS (GNAS complex locus)
- GOLM1 (golgi membrane protein 1)
- H1-0 (H1.0 linker histone)
- HES1 (hes family bHLH transcription factor 1)
- INHBA (inhibin subunit beta A)
- JUND (JunD proto-oncogene, AP-1 transcription factor subunit)
- MCAM (melanoma cell adhesion molecule)
- MTUS1 (microtubule associated scaffold protein 1)
- PDLIM5 (PDZ and LIM domain 5)
- PLOD2 (procollagen-lysine,2-oxoglutarate 5-dioxygenase 2)
- PROM1 (prominin 1)
- RAB25 (RAB25, member RAS oncogene family)
- SCD (stearoyl-CoA desaturase)
- SERPINB5 (serpin family B member 5)
- SERPINF1 (serpin family F member 1)
- SIK1 (salt inducible kinase 1)
- SORBS3 (sorbin and SH3 domain containing 3)
- ST6GAL1 (ST6 beta-galactoside alpha-2,6-sialyltransferase 1)
- TAGLN (transgelin)
- TBC1D9 (TBC1 domain family member 9)
- TF (transferrin)
- TOX3 (TOX high mobility group box family member 3)
- TSPAN1 (tetraspanin 1)
- TSPAN8 (tetraspanin 8)

Set: LJP008 HCC515 24H-iniparib-10
